Organism: Homo sapiens
Source: Enrichr library LINCS L1000 Chem Pert
Set type: genes differentially expressed after treatment with a drug or compound
Resource: https://clue.io/

Up-regulated or higher (110):
DEFB1 INHBE MAGT1 SMCO4 STC2 DDIT3 SPRR3 HYOU1 FOLR1 AARS1 AUTS2 ATF4 HPSE TNFRSF11B DNAJB1 RPS4Y1 HSPA1A IGKV3-20 DNAJB9 SERP1 ARHGEF2 PCK2 SLC2A3 P4HB HSPH1
APOBEC3B SNAP25 DDX3Y ABHD4 IGHM PSAT1 SLC7A11 EIF1AY TARS1 ASNS IGL HSPA5 STT3A GFPT1 IL1R2 BAMBI CHI3L2 ATF3 MAN1A1 SQSTM1 IGKC IL6R FKBP11 CBS ME1
PPP1R15A NHERF1 CHAC1 KIF14 UGDH TSPAN7 IL6ST GCLM SEC24D HSPA13 PSPH XBP1 COBL TSPAN13 IGLV3-19 HMOX1 CD2 GARS1 RAD9A IGHD PHGDH WIPI1 SLC1A4 CTH NEFL
IGKV1-5 P4HA2 CDK2AP2 MANF HSP90B1 HMGCS1 HERPUD1 AGR2 GPX3 SLC33A1 MARS1 NIBAN1 KDM5D NPR3 GATA3 TUBB2A PMAIP1 SLC31A1 PPP1R3C TRIB3 EDEM1 GLRX IGLJ3 SLC3A2 HSPA6
AKR1C1 DNAJB4 NUCB2 ITM2A HOXC6 CLDN10 INSIG1 PMP22 PIR IGLV1-40

Down-regulated or lower (82):
- F2RL1 (F2R like trypsin receptor 1)
- DUOX2 (dual oxidase 2)
- ARL4C (ARF like GTPase 4C)
- RRS1 (regulator of ribosome synthesis 1)
- XIST (X inactive specific transcript)
- DUSP4 (dual specificity phosphatase 4)
- ADORA2B (adenosine A2b receptor)
- MDK (midkine)
- PLEK2 (pleckstrin 2)
- TSPAN8 (tetraspanin 8)
- DUSP6 (dual specificity phosphatase 6)
- AREG (amphiregulin)
- TIPARP (TCDD inducible poly(ADP-ribose) polymerase)
- FABP4 (fatty acid binding protein 4)
- MFAP2 (microfibril associated protein 2)
- RGS5 (regulator of G protein signaling 5)
- UBE2E3 (ubiquitin conjugating enzyme E2 E3)
- SOBP (sine oculis binding protein homolog)
- SPRY4 (sprouty RTK signaling antagonist 4)
- GOLGA8A (golgin A8 family member A)
- MT1H (metallothionein 1H)
- PDGFA (platelet derived growth factor subunit A)
- AMIGO2 (adhesion molecule with Ig like domain 2)
- TCIM (transcriptional and immune response regulator)
- PLN (phospholamban)
- SYNCRIP (synaptotagmin binding cytoplasmic RNA interacting protein)
- TOR1A (torsin family 1 member A)
- F3 (coagulation factor III, tissue factor)
- TGFBR2 (transforming growth factor beta receptor 2)
- MSMB (microseminoprotein beta)
- CPE (carboxypeptidase E)
- ALDH1A3 (aldehyde dehydrogenase 1 family member A3)
- EREG (epiregulin)
- MYC (MYC proto-oncogene, bHLH transcription factor)
- OLFM4 (olfactomedin 4)
- PTGES (prostaglandin E synthase)
- SOX4 (SRY-box transcription factor 4)
- FERMT1 (FERM domain containing kindlin 1)
- WLS (Wnt ligand secretion mediator)
- SPRY2 (sprouty RTK signaling antagonist 2)
- TFF1 (trefoil factor 1)
- MYBPC1 (myosin binding protein C1)
- PDGFD (platelet derived growth factor D)
- IER3 (immediate early response 3)
- HOXA10 (homeobox A10)
- HES1 (hes family bHLH transcription factor 1)
- IGF1 (insulin like growth factor 1)
- CRABP1 (cellular retinoic acid binding protein 1)
- TFAP2A (transcription factor AP-2 alpha)
- NFIB (nuclear factor I B)
- AKAP12 (A-kinase anchoring protein 12)
- MTUS1 (microtubule associated scaffold protein 1)
- EPHA3 (EPH receptor A3)
- IRS1 (insulin receptor substrate 1)
- ADRB2 (adrenoceptor beta 2)
- HOXA5 (homeobox A5)
- AHNAK2 (AHNAK nucleoprotein 2)
- MT2A (metallothionein 2A)
- SNAI2 (snail family transcriptional repressor 2)
- NFKBIA (NFKB inhibitor alpha)
- CFI (complement factor I)
- LPL (lipoprotein lipase)
- ACKR3 (atypical chemokine receptor 3)
- PPA1 (inorganic pyrophosphatase 1)
- S100A8 (S100 calcium binding protein A8)
- PBX3 (PBX homeobox 3)
- SDC1 (syndecan 1)
- POLR1C (RNA polymerase I and III subunit C)
- OGN (osteoglycin)
- HMGA2 (high mobility group AT-hook 2)
- MAT2A (methionine adenosyltransferase 2A)
- HSD11B1 (hydroxysteroid 11-beta dehydrogenase 1)
- APOLD1 (apolipoprotein L domain containing 1)
- PON2 (paraoxonase 2)
- CAMK2N1 (calcium/calmodulin dependent protein kinase II inhibitor 1)
- PLA2G2A (phospholipase A2 group IIA)
- CEBPD (CCAAT enhancer binding protein delta)
- MT1X (metallothionein 1X)
- OXA1L (OXA1L mitochondrial inner membrane insertase)
- BHLHE41 (basic helix-loop-helix family member e41)
- CYP26B1 (cytochrome P450 family 26 subfamily B member 1)
- ZFP36L2 (ZFP36 like 2 zinc finger CCCH-type)

Gene set: LJP006 MCF10A 3H-radicicol-10
